Organism: Mus musculus
Source: Enrichr library RNAseq Automatic GEO Signatures Mouse
Set type: genes differentially expressed between conditions of a GEO RNA-seq study

Up-regulated or higher (250):
Plaat3 Gpr142 Dnm2 Wnt9a AIM1 Jup Kcnq1 Cmpk2 Rimbp2 Gm5855 Napepld Tubgcp3 Syt17 Trak1 Cep63 Myzap Klf10 Srrm4 Cd164 Trib1 Lmntd2 Cabp7 Stk32c Cdh22 Fhl2
Prr15 Lpar5 Ush1g Zc3hav1 Eno1b Kcnk1 Elapor1 Vill Ccdc166 Shc1 Pip4k2c Sgsm1 Tmem143 Cnpy1 Sgms2 Zfp993 Plac9 Wsb2 Acacb Nrarp Pnrc1 Socs3 Cd9 Tnfrsf11a Aldh3a2
Lmna Nectin2 Lasp1 Ffar2 Umod Cdc14a Cryba2 Prmt2ip Tmem63a Ica1 Qsox2 Zbtb7b Tmem158 Kcnh3 Kbtbd11 Card11 Gp2 Manba Celf3 Rap1gap2 Ptprt Lima1 Inha Mrgpre Apof
Lmo7 Pglyrp1 Notum Tmem179 Myo1h Arhgef19 Gadd45b Dock5 Msh5 Anxa11 Map3k8 Mesp1 Crip1 Ybx2 Ptprj Rasgef1a 2610528J11Rik Atxn1 Gm19345 Arhgef28 Rassf6 Tor3a Sowahb Adora2a Guk1
Mpzl1 Tgfb3 Dnaja4 Galnt3 Palmd Ets1 Twf2 Aoc1 Gpr12 Sipa1l3 Pdgfa Mkrn2os Adgrg3 Ceacam10 Appl2 Niban2 Dmpk Vangl1 Gm7993 Rap1gap Rasal1 Them6 Erich3 Egln3 Rnf112
Dennd2b Arpc5l Slc41a2 Muc1 Tapbpl RP24-267I21.3 Sorcs2 Gcnt2 Rgs4 Mcf2l Enho Adamtsl2 Mafk Sall4 Tpm1 Slc17a9 Trpc2 Wdr95 Map3k5 Stk11ip Abhd11 Inpp5a Myh9 Myh3 Gdf3
Rfx5 Usp6nl Jak3 Egfr Limch1 Casr Slc30a3 Sqor Timp2 Triobp Sult2b1 Prrt1b Rtn4rl1 Ablim2 Cgn Mn1 Acnat1 Ripk2 Nupr1 Ptp4a3 Igsf8 Utp20 Actn1 Nol4l Hdac5
Lfng B4galt5 Myo6 Ush1c Atp8b1 Usp2 Ffar4 Col18a1 Optc Rasd1 Cacna1h Pald1 Gca Tshz3 Vsig10 Nectin1 Ankrd33b Pde8b Lrp11 Nrtn Bhlha15 Anxa4 Mettl27 Kcnb1 Artn
Bhlhe41 Emp3 Lmo2 Sec14l1 Ece1 Pawr Scn5a Dscaml1 Icosl Kcnh2 Sectm1b Cpa5 Arid3a Lurap1l Zbtb42 Fa2h Six4 Ccdc154 Por Shank1 Ndufaf3 Junb Mroh6 Ucp2 Unc5a
Dhh Fam89a Bmal2 Rph3al Ptgfrn Dennd11 Kif19a Synj2 Plekhg3 Maff Nfkbia Dlec1 Nkd1 Slc35c1 Nmnat3 Mast4 Atp4a Dexi Masp2 Gabrq Pirt Jag2 C2cd4b Tekt5 Tjp3

Down-regulated or lower (250):
Abcc5, Abcg2, Abcg4, Abhd17b, Actr1a, Aifm1, Aldh18a1, Aldh7a1, Ammecr1l, Arl3, Armcx2, Asb1, Astn1, Atad1, Atp11c, Banf1, Bin1, Bivm, Bmerb1, Brd9, Brms1l, Btaf1, Cacng5, Ccdc50, Ccnj,
Ccnjl, Cdc37l1, Cenps, Cep120, Cep78, Cfl1, Chodl, Chuk, Clgn, Cmtm3, Cnrip1, Cox15, Cox8a, Cpsf7, Cstf2t, Cuedc2, Cwf19l1, D030056L22Rik, Dach1, Dcbld1, Dctn4, Ddb1, Dgcr6, Dgcr8, Dhps,
Dipk1b, Dpf2, Eef1g, Eif3a, Eif5a2, Epdr1, Esrra, Exosc1, Fads1, Fam111a, Fam149a, Fam186b, Fam89b, Fancm, Fen1, Fndc4, Frmd8, Frrs1l, Fsd1, Fto, Fxn, Gadd45gip1, Ganab, Gm10243, Gm10335,
Gm12586, GM28285, Gnaq, Gnb4, Gng10, Got1, Gpn1, Gpr45, Gpt2, Grik2, Gucy1a2, Hars1, Haus7, Hells, Hif1an, Hnrnpa1, Hnrnpul2, Hsd17b4, Hycc1, Ide, Igsf10, Ina, Ints5, Isl2, Itgb1bp2,
Kat5, Kidins220, Kif20b, Kif5a, Tgs1, Lrch2, Magi1, Map2k6, Map3k11, Marchf5, Matr3, Mcc, Men1, Mims1, Minpp1, Mri1, Mrpl43, Mrpl49, Mms19, Mta2, Mthfd2l, Mycl, Naa40, Nars1, Ndufb8,
Noc3l, Nolc1, Nos1, Npm3, Sf1, Osbp, Otub1, Patl1, Pcdha1, Pcdhac2, Pcdhb2, Pcdhb7, Pcdhgb1, Pcgf6, Pcnx3, Pdcd11, Pfdn1, Pgap2, Phax, Pi4k2a, Pola2, Poll, Polr2d, Ppp1r14b, Pprc1,
Ppt1, Prpf19, Cap1, Psat1, Pten, Lars1, Pum3, Qrfprl, Rab11fip2, Rab6b, Rab9b, Rbm4, Rbmx, Rcl1, Rec8, Rfx3, Ric1, Rnaseh2c, Rp1l1, Rpl35a-ps2, Rpl35a-ps3, Rpl35a-ps4, Rpl35a-ps6, Rpp30, Rps6kl1,
Rrp12, Rrp8, Rtn3, Sacs, Sarm1, Scoc, Sdhaf2, Sec22a, Sertm1, Sf3b2, Ska1, Slc35f1, Slf2, Smarca2, Smc3, Smc5, Smndc1, Snx32, Srp19, Stard9, Stip1, Sufu, Syt6, Taf1d, Taf5,
Tagln3, Tbc1d12, Tcaf1, Tceal1, Tdg-ps, Tdg-ps2, Thoc2, Tigd3, Timm21, Tlcd5, Tmem132a, Tmem258, Tmem74, Tmsb15b2, Tnks2, Top2b, Tpgs2, Trappc12, Trit1, Trmt112, Tro, Ttc9b, Tub, Twnk, Txnl1,
Ube3a, Ubxn1, Uhrf2, Vegfb, Vps51, Wbp1l, Wdr74, Xpnpep1, Yeats2, Zc2hc1a, Zc4h2, Zdhhc16, Zdhhc2, Zfp125, Zfp207, Zfp282, Zfp383, Zfp454, Zfp72, Zfp738, Zfp862-ps, Zfp91, Zfta, Zmat2, Znrd2

Gene set: Crebbp Increases Hdac Sclc GSE117547 1
Study: GSE117547
